Organism: Homo sapiens
Source: Enrichr library LINCS L1000 Chem Pert
Set type: genes differentially expressed after treatment with a drug or compound
Resource: https://clue.io/

Up-regulated or higher (23):
- CCND2 (cyclin D2)
- CDKN2A (cyclin dependent kinase inhibitor 2A)
- CHAC1 (ChaC glutathione specific gamma-glutamylcyclotransferase 1)
- DAPK1 (death associated protein kinase 1)
- DTL (denticleless E3 ubiquitin protein ligase adapter)
- FMO2 (flavin containing dimethylaniline monoxygenase 2)
- GPRASP3 (G protein-coupled receptor associated sorting protein family member 3)
- IMPDH1 (inosine monophosphate dehydrogenase 1)
- INTS9 (integrator complex subunit 9)
- ITGA4 (integrin subunit alpha 4)
- KLHL27 (kelch like family member 27)
- KLHL9 (kelch like family member 9)
- LOC100507009
- NPEPL1 (aminopeptidase like 1)
- PARM1 (prostate androgen-regulated mucin-like protein 1)
- PGAM1 (phosphoglycerate mutase 1)
- POLR2I (RNA polymerase II subunit I)
- PTPRC (protein tyrosine phosphatase receptor type C)
- RPS6KB1 (ribosomal protein S6 kinase B1)
- TBC1D1 (TBC1 domain family member 1)
- ZNF335 (zinc finger protein 335)
- ZWILCH (zwilch kinetochore protein)
- ZWINT (ZW10 interacting kinetochore protein)

Down-regulated or lower (25):
IFT81, APOOL, HCG4B, ARHGAP25, ATXN10, ARMCX6, AP1M2, PTBP2, ASB6, H3C11, CLN3, REX1BD, CASP2, CTNNA1, DNAI2, AMBN, ANKRD12, CCHCR1, CD81, EP300, ATF7IP, CASKIN2, CNKSR1, CLDN7, APEH

Set: CPC001 PC3 6H-fraxidin methyl ether-10.0
